# Abemaciclib_SW 900

Organism: Homo sapiens
Source: Harmonizome dataset Tahoe Therapeutics Tahoe 100M Perturbation Atlas
Set type: drug perturbation
Association: gene-drug perturbation associations by differential expression of gene following drug perturbation
Measurement: gene expression by RNA-seq

Abemaciclib perturbation in SW 900 cell line (Tahoe Therapeutics)

Increased expression (100):
CXCL8, HSPA5, GAPDH, GOLGA4, EREG, PRRC2C, COPA, ERO1A, FAT1, HSP90B1, ELL2, ATP2B1, RAB1A, FRMD5, SUCO, RAB10, GRB10, ABL2, HELZ, TRA2A, CLINT1, NOP58, TENT2, PPFIBP1, TRIO,
COG5, KMT2C, MARCHF6, RBPJ, TTC3, AP3B1, POLR2A, VCAN, HILPDA, NR3C1, RNF145, MGAT5, DNAJC1, PSME4, YWHAZ, USP3, CD109, SIK3, DHX15, PSMD14, MAP4K5, KCNMA1, SRP54, SLC4A7, CPEB2,
BTAF1, ANKRD17, LHFPL2, PCDH7, SYT1, PPP1CB, UBA6, WAC, SEC23A, CRIM1, TFG, ARIH1, NUP58, FBXW11, PDLIM5, SEC24A, PLCB1, KCNQ5, PPP2R2A, SEC24D, VEZT, ZFAND3, DNAJC3, ZSWIM6, BHLHE40,
EPS8, SEC31A, PABPC1, ETNK1, DOCK4, PUM2, LMNA, WDR43, YME1L1, BIRC3, RAB3GAP2, WDR45B, OLA1, FNDC3A, FMNL2, TAF1D, NPTN, RBM39, RAB3GAP1, MAP3K2, LCORL, CUL3, RBM25, RAP1B, PICALM

Decreased expression (100):
NRG1 FN1 HMGA2 PTGS2 ITGA2 SQSTM1 NDRG1 ASPH TMEM156 GBE1 ZBTB20 GLIS3 ACTG1 AEBP2 EFNA5 STC2 CYP1B1 ITGA1 FNDC3B KLHL5 HSP90AA1 CENPF TPT1 TNS3 LIMCH1
CCDC91 RPL37A ETV6 POTEF ETV1 DNAH5 PDE4D LOXL2 PLIN2 FTL FAM20C INTS6 TFPI IMMP2L AHR ZFP36L1 RAI14 LOX TENM4 DST EXOC4 CDCP1 SMOX ABCA1 FRY
SCD MAML2 TFPI2 AHNAK2 VIM PHF3 OSMR RPS3 LRMDA N4BP2L2 SLC35F3 SAMD4A TTC28 RPS12 RNF213 MBD5 RPS16 FBN1 LRRC23 IFI27 HLA-B CDH11 TNRC6B ANKRD1 VCL
ASPM DPYD ENO1 PRH1 NPC1 TSC22D1 ERRFI1 PARP14 RPL31 RB1CC1 RAD51B RPS27A DDX5 HIPK2 TBC1D8 NTN4 DHRS3 ATXN1 ZKSCAN1 AHNAK EIF1 RERE FBXO32 RANBP17 AKT3
